Gene list: LJP006 MCF10A 3H-canertinib-0.37
Species: Homo sapiens
Database: Enrichr library LINCS L1000 Chem Pert
Set type: genes differentially expressed after treatment with a drug or compound
Resource: https://clue.io/

Up-regulated or higher (45):
- ID3 (inhibitor of DNA binding 3)
- AKR1C2 (aldo-keto reductase family 1 member C2)
- CDKN1B (cyclin dependent kinase inhibitor 1B)
- HEG1 (heart development protein with EGF like domains 1)
- PDCD4 (programmed cell death 4)
- ID1 (inhibitor of DNA binding 1)
- LTBP1 (latent transforming growth factor beta binding protein 1)
- RGS1 (regulator of G protein signaling 1)
- MPPED2 (metallophosphoesterase domain containing 2)
- ZMYND8 (zinc finger MYND-type containing 8)
- TLE1 (TLE family member 1, transcriptional corepressor)
- PLA2G2A (phospholipase A2 group IIA)
- MFAP2 (microfibril associated protein 2)
- AKR1C3 (aldo-keto reductase family 1 member C3)
- TCF4 (transcription factor 4)
- PIK3C2B (phosphatidylinositol-4-phosphate 3-kinase catalytic subunit type 2 beta)
- IGFBP5 (insulin like growth factor binding protein 5)
- CDH1 (cadherin 1)
- ABHD4 (abhydrolase domain containing 4, N-acyl phospholipase B)
- GJA1 (gap junction protein alpha 1)
- VAV3 (vav guanine nucleotide exchange factor 3)
- ABCC5 (ATP binding cassette subfamily C member 5)
- SPINK1 (serine peptidase inhibitor Kazal type 1)
- H1-10 (H1.10 linker histone)
- CBLB (Cbl proto-oncogene B)
- MEIS2 (Meis homeobox 2)
- ZNF423 (zinc finger protein 423)
- TMT1A (thiol methyltransferase 1A)
- HSDL2 (hydroxysteroid dehydrogenase like 2)
- FGFR3 (fibroblast growth factor receptor 3)
- TGFB3 (transforming growth factor beta 3)
- FHL1 (four and a half LIM domains 1)
- TSC22D3 (TSC22 domain family member 3)
- LUM (lumican)
- TSPAN13 (tetraspanin 13)
- FBLN1 (fibulin 1)
- PIR (pirin)
- TNS3 (tensin 3)
- MECOM (MDS1 and EVI1 complex locus)
- IGF1R (insulin like growth factor 1 receptor)
- PPP1R3C (protein phosphatase 1 regulatory subunit 3C)
- AKR1C1 (aldo-keto reductase family 1 member C1)
- CA12 (carbonic anhydrase 12)
- TLE4 (TLE family member 4, transcriptional corepressor)
- CADM1 (cell adhesion molecule 1)

Down-regulated or lower (85):
MME, EGR3, HMGA2, CEACAM6, LDLR, LYZ, ODC1, OAT, SCGB2A2, MYC, SLC35F2, LIF, SOX9, ASPH, GDF15, PRNP, MAFF, STEAP1, AKAP12, EREG, DSG2, HES1, DUSP4, KLF10, IER2,
AZGP1, JMJD6, EIF5, DUSP5, RNF138, SPRY2, IER3, FHL2, UAP1, PDLIM5, ZNF91, BIK, PIP, TSPAN5, CXCL8, GLIPR1, NETO2, TFPI2, SRSF6, SRSF2, DUSP6, PHLDA1, PDP1, PHLDA2, NT5E,
ADORA2B, SMURF2, HBEGF, KRT19, TGFA, DKK1, TNFRSF12A, SOX11, TUBB2A, EGR1, TM4SF1, PLAU, RNASE4, RRS1, MOCOS, PLAUR, CXCL1, NRIP1, TFAP2B, F2RL1, CCL20, MAPT, ADRB2, CXCL3, ARHGEF2,
DCBLD2, LTF, AREG, ADO, EGR2, EPHA2, FOSL1, TOX3, PTPN12, RND3
